BRD-K19220233_JNK-9L_HCC515_24_h_10_um
Homo sapiens, Harmonizome dataset LINCS L1000 CMAP Signatures of Differentially Expressed Genes for Small Molecules

Set type: small molecule perturbation
Association: gene-small molecule associations by differential expression of gene following small molecule perturbation
Measurement: gene expression by L1000 assay

Increased expression (200):
1060P11.3, A2M, ABHD2, ACKR3, ACOT7, ADA2, ADD3, ADGRF5, ADH1B, AHCY, AKR1B1, ALDH1A3, ALDH5A1, ANGPTL2, AP3S1, APLP2, AQP9, ASAH1, ASPN, ATF3, ATP2C1, ATP5F1D, BHLHE40, BHMT2, C2,
CAV1, CCL20, CCL4, CCL5, CCN1, CCN2, CCNB1IP1, CD24, CD302, CD52, CD84, CD9, CD93, CDK19, CDKN1A, CDKN1C, CDKN2A, CEACAM6, CLEC11A, CLEC7A, CLU, COL18A1, COL3A1, COXFA4L2, CPE,
CSTA, CSTB, CUBN, CXCL10, CXCL8, CXCL9, CXCR4, CYP26B1, DNAJC15, ECM1, ECM2, EGR1, EGR2, EGR3, EIF5A, ENPEP, EPAS1, EPHX1, F13A1, F2R, F3, F8, FGL2, FMO2, FOLH1,
FOS, FOSB, FOSL1, FRZB, GATAD1, GNPDA1, GPM6A, GPNMB, GPR183, GPX3, GUSBP3, H1-2, H4C8, HBEGF, HCAR3, HDAC9, HIP1, HLA-DPA1, HLA-DPB1, HLA-DQA1, HMOX1, HSPA6, ICAM1, IDS, IFI30,
IFI6, IFITM1, IGFBP7, INSM1, ISG15, ITPR1, JAG1, KCNAB2, KYNU, LAMP1, LAMP2, LAMP3, LGALS3, LY86, MAFB, MAOA, ME1, MME, MMP12, MXI1, MXRA7, NOTCH3, NPIPB3, NQO2, NR1D2,
NR4A1, NR4A2, NR4A3, OLFM1, OLFML2A, PCBP2, PCOLCE2, PDE2A, PDGFD, PECAM1, PER3, PGLS, PHACTR1, PHLDA2, PLAGL1, PLAU, PLBD1, PLVAP, PLXDC1, PRKAR2B, PROS1, RABAC1, RAMP1, RAP1GAP, RCBTB1,
RGCC, RGS5, RHOQ, RIDA, RIOK3, RPS4Y1, RPS5, RRAGD, S100A2, SAT1, SCARB2, SCD, SCPEP1, SEL1L3, SELENOP, SERPINA3, SERPINB2, SERPINF1, SFRP4, SFTPC, SH3YL1, SLC16A6, SLC39A4, SMA4, SMARCA4,
SNHG32, SPARCL1, STC1, STX1A, SYT1, TENM1, TGFB1, THY1, TIMP3, TIPARP, TMEM176A, TMEM176B, TMEM45A, TNFAIP3, TPD52, TPP1, TRBC1, TSPAN12, TSPAN31, TSPAN6, TSPAN7, TUSC3, VDAC1, VEGFA, ZNF91

Decreased expression (98):
- POLE2 (DNA polymerase epsilon 2, accessory subunit)
- ATF5 (activating transcription factor 5)
- DTL (denticleless E3 ubiquitin protein ligase adapter)
- TMPO (thymopoietin)
- LTF (lactotransferrin)
- NASP (nuclear autoantigenic sperm protein)
- RBM38 (RNA binding motif protein 38)
- UMPS (uridine monophosphate synthetase)
- SLC38A2 (solute carrier family 38 member 2)
- MBNL1 (muscleblind like splicing regulator 1)
- IGHMBP2 (immunoglobulin mu DNA binding protein 2)
- NOC3L (NOC3 like DNA replication regulator)
- MCM10 (minichromosome maintenance 10 replication initiation factor)
- SACS (sacsin molecular chaperone)
- CANT1 (calcium activated nucleotidase 1)
- KPNA2 (karyopherin subunit alpha 2)
- SUV39H1 (SUV39H1 histone lysine methyltransferase)
- NUP85 (nucleoporin 85)
- BMI1 (BMI1 proto-oncogene, polycomb ring finger)
- KEAP1 (kelch like ECH associated protein 1)
- CA12 (carbonic anhydrase 12)
- LBR (lamin B receptor)
- SEC24B (SEC24 homolog B, COPII component)
- TBC1D4 (TBC1 domain family member 4)
- TFAP2C (transcription factor AP-2 gamma)
- CEBPZ (CCAAT enhancer binding protein zeta)
- NGDN (neuroguidin)
- RNPS1 (RNA binding protein with serine rich domain 1)
- HSPH1 (heat shock protein family H (Hsp110) member 1)
- ZFP36L2 (ZFP36 like 2 zinc finger CCCH-type)
- RAE1 (ribonucleic acid export 1)
- ATP1B1 (ATPase Na+/K+ transporting subunit beta 1)
- CCNA2 (cyclin A2)
- NEDD9 (neural precursor cell expressed, developmentally down-regulated 9)
- IMP3 (IMP U3 small nucleolar ribonucleoprotein 3)
- SYNCRIP (synaptotagmin binding cytoplasmic RNA interacting protein)
- CDC123 (cell division cycle 123)
- TCN1 (transcobalamin 1)
- CASP8AP2 (caspase 8 associated protein 2)
- G3BP1 (G3BP stress granule assembly factor 1)
- RAB14 (RAB14, member RAS oncogene family)
- NNMT (nicotinamide N-methyltransferase)
- CSTF1 (cleavage stimulation factor subunit 1)
- TARDBP (TAR DNA binding protein)
- CDC20 (cell division cycle 20)
- PPP1R12A (protein phosphatase 1 regulatory subunit 12A)
- FEN1 (flap structure-specific endonuclease 1)
- NOP56 (NOP56 ribonucleoprotein)
- RGS2 (regulator of G protein signaling 2)
- RAB4A (RAB4A, member RAS oncogene family)
- KIF20A (kinesin family member 20A)
- TNFRSF11B (TNF receptor superfamily member 11b)
- TOB1 (transducer of ERBB2, 1)
- SMAD1 (SMAD family member 1)
- CDC25A (cell division cycle 25A)
- PLK1 (polo like kinase 1)
- BLMH (bleomycin hydrolase)
- DDIT4 (DNA damage inducible transcript 4)
- KRT15 (keratin 15)
- ABCF3 (ATP binding cassette subfamily F member 3)
- RPP38 (ribonuclease P/MRP subunit p38)
- NAT1 (N-acetyltransferase 1)
- VCAN (versican)
- CDK1 (cyclin dependent kinase 1)
- DKK1 (dickkopf Wnt signaling pathway inhibitor 1)
- DNAJA1 (DnaJ heat shock protein family (Hsp40) member A1)
- PDE4B (phosphodiesterase 4B)
- IGFBP4 (insulin like growth factor binding protein 4)
- MSH6 (mutS homolog 6)
- PCNA (proliferating cell nuclear antigen)
- NOL11 (nucleolar protein 11)
- MAK16 (MAK16 homolog)
- CDC6 (cell division cycle 6)
- SPINK1 (serine peptidase inhibitor Kazal type 1)
- GAR1 (GAR1 ribonucleoprotein)
- GINS1 (GINS complex subunit 1)
- MED1 (mediator complex subunit 1)
- GRWD1 (glutamate rich WD repeat containing 1)
- TLE4 (TLE family member 4, transcriptional corepressor)
- CDK7 (cyclin dependent kinase 7)
- CSE1L (chromosome segregation 1 like)
- KIFBP (kinesin family binding protein)
- TOP2A (DNA topoisomerase II alpha)
- RBM34 (RNA binding motif protein 34)
- UNG (uracil DNA glycosylase)
- TLE1 (TLE family member 1, transcriptional corepressor)
- RFC4 (replication factor C subunit 4)
- NFIL3 (nuclear factor, interleukin 3 regulated)
- LMNB1 (lamin B1)
- HSPA8 (heat shock protein family A (Hsp70) member 8)
- AURKA (aurora kinase A)
- EXOSC9 (exosome component 9)
- TRIM2 (tripartite motif containing 2)
- PRP4K (pre-mRNA processing factor kinase PRP4K)
- RIOX1 (ribosomal oxygenase 1)
- USP1 (ubiquitin specific peptidase 1)
- TXLNA (taxilin alpha)
- TRAPPC3 (trafficking protein particle complex subunit 3)
